Set: 6hr phalloidin
Species: Rattus norvegicus
Database: Enrichr library TG GATES 2020
Set type: genes differentially expressed in rat or human cells and tissues after a compound
Resource: https://toxico.nibiohn.go.jp/english/

Genes (189):
Extl1, Eola1, Rnd1, BCL2A1A, Akr1c14, Cited4, Adar, Ctnnal1, Asl, LOC102547700, Cav2, Lmcd1, Enpp3, Alas1, Rhpn2, Eif4ebp1, Tgif1, Rassf1, Il33, Dmac2l, Thnsl2, Cd44, Myo5b, Mdm2, Pkp4,
Rab30, Simc1, Mical2, Hspb8, Chek1, Cdc42se1, Appl1, Mga, Grk6, Gpam, Pdcl3, Dio3, Mims2, Lgals1, Usp2, Slc7a1, Gnai3, Rnaseh2b, Frmpd4, Hs3st1, Enpp4, Hspb1, Rps6ka3, Gss, Resf1,
S1pr2, Hrk, Vcl, Rbms1, Ripk2, Stn1, Capn2, Fbxo30, Chd1l, Kctd15, Ptprd, Sdr42e1, Snx7, Map2k6, Irag1, Agfg1, Plaur, Ugcg, Slc25a12, Fbxo46, Fam107b, Eif2ak3, Slc2a1, Trdmt1, Lamc1,
Ezr, Usp43, Nfia, Zbtb42, Dhx8, Spink1, Bicd2, Arhgef26, Pdp2, Tmem144, Gls, Card10, Irs3, Acot13, Oasl2, Jun, Irf1, Ccl3, Ch25h, Filip1l, LOC100911946, Kpna4, Mx2, Eppk1, Rcan2,
Pkp2, Ppfibp2, Slc20a1, Ppp1r15a, Angpt2, Grb10, LOC501038, Ralb, Tubb2a, RT1-CE5, Zbtb21, Trak2, Plekhh1, Fdft1, Nmral1, Ifit3, Map3k6, Fmo4, TCPM1, Palm2akap2, Ttpal, Sptbn1, S100a6, Grhl1, Wdr75,
Rell1, Nr0b2, Lonp2, Ugt2b34l1, Slc10a3, Rnf144a, Nrg1, Vxn, Ackr3, Aldh3a2, Hsd17b2, Piezo1, Slc22a23, Zdhhc13, Pagr1, Glrx, Glyctk, Nat8f5, Nfib, Clic4, Rnf11l2, Ocln, Shoc2, Tlcd3a, Klf6,
Axin2, Vangl1, Ldaf1, Cdkn1a, S1pr1, Atf3, Tmem218, Tpm4, Rab40b, Eri2, Golm1, Prkab1, Smarca2, Ifit2, Thbd, Cyp26a1, Wee1, Bahd1, Rai14, Giot1, Mob3a, Slc13a4, Tagln, Adora2b, Mex3d,
Ppm1k, Fcnb, Lgr4, Gucy1b2, Ptprc, Hectd2, Cd83, Hacd1, Coq10a, Adh1c, L3hypdh, Map3k8, LOC134484068, Btg3
